S-Adenosyl-L-methionine (disulfate tosylate)_RKO
Homo sapiens, Harmonizome dataset Tahoe Therapeutics Tahoe 100M Perturbation Atlas

S-Adenosyl-L-methionine (disulfate tosylate) perturbation in RKO cell line (Tahoe Therapeutics)

Set type: drug perturbation
Association: gene-drug perturbation associations by differential expression of gene following drug perturbation
Measurement: gene expression by RNA-seq

Increased expression (100):
- FRMD6 (FERM domain containing 6)
- ARHGAP22 (Rho GTPase activating protein 22)
- ZNF438 (zinc finger protein 438)
- SEMA3A (semaphorin 3A)
- IMMP2L (inner mitochondrial membrane peptidase subunit 2)
- EXT1 (exostosin glycosyltransferase 1)
- NABP1 (nucleic acid binding protein 1)
- HMGA2 (high mobility group AT-hook 2)
- NAV2 (neuron navigator 2)
- GFPT2 (glutamine--fructose-6-phosphate transaminase 2)
- SAMD4A (sterile alpha motif domain containing 4A)
- ASAP2 (ArfGAP with SH3 domain, ankyrin repeat and PH domain 2)
- MCL1 (MCL1 apoptosis regulator, BCL2 family member)
- GALNT18 (polypeptide N-acetylgalactosaminyltransferase 18)
- INTS6 (integrator complex subunit 6)
- PHC2 (polyhomeotic homolog 2)
- SGMS2 (sphingomyelin synthase 2)
- RAD51B (RAD51 paralog B)
- HNRNPA2B1 (heterogeneous nuclear ribonucleoprotein A2/B1)
- FHIT (fragile histidine triad diadenosine triphosphatase)
- ZSWIM6 (zinc finger SWIM-type containing 6)
- LRMDA (leucine rich melanocyte differentiation associated)
- DGKI (diacylglycerol kinase iota)
- ASPH (aspartate beta-hydroxylase)
- SP100 (SP100 nuclear body protein)
- EXOC4 (exocyst complex component 4)
- VPS13B (vacuolar protein sorting 13 homolog B)
- EEF1A1 (eukaryotic translation elongation factor 1 alpha 1)
- GBE1 (1,4-alpha-glucan branching enzyme 1)
- MSH4 (mutS homolog 4)
- MTAP (methylthioadenosine phosphorylase)
- AGO2 (argonaute RISC catalytic component 2)
- MYRFL (myelin regulatory factor like)
- TRAPPC9 (trafficking protein particle complex subunit 9)
- WNT2B (Wnt family member 2B)
- AEBP2 (AE binding protein 2)
- RCOR1 (REST corepressor 1)
- SIPA1L1 (signal induced proliferation associated 1 like 1)
- DOCK1 (dedicator of cytokinesis 1)
- ANK2 (ankyrin 2)
- PITPNC1 (phosphatidylinositol transfer protein cytoplasmic 1)
- DDR2 (discoidin domain receptor tyrosine kinase 2)
- BNC2 (basonuclin zinc finger protein 2)
- NAV3 (neuron navigator 3)
- ABL2 (ABL proto-oncogene 2, non-receptor tyrosine kinase)
- SLC20A2 (solute carrier family 20 member 2)
- ZEB1 (zinc finger E-box binding homeobox 1)
- SFPQ (splicing factor proline and glutamine rich)
- ZC3H12B (zinc finger CCCH-type containing 12B)
- PTPRG (protein tyrosine phosphatase receptor type G)
- SMYD3 (SET and MYND domain containing 3)
- PLEKHA6 (pleckstrin homology domain containing A6)
- AHNAK (AHNAK nucleoprotein)
- EFNB2 (ephrin B2)
- AGAP1 (ArfGAP with GTPase domain, ankyrin repeat and PH domain 1)
- CAST (calpastatin)
- HDAC4 (histone deacetylase 4)
- SKI (SKI proto-oncogene)
- FRMD4A (FERM domain containing 4A)
- TIAM2 (TIAM Rac1 associated GEF 2)
- LARP4B (La ribonucleoprotein 4B)
- KDM6B (lysine demethylase 6B)
- COL27A1 (collagen type XXVII alpha 1 chain)
- RABGAP1L (RAB GTPase activating protein 1 like)
- TRIM44 (TRIM family member 44)
- STAT1 (signal transducer and activator of transcription 1)
- MAPKAP1 (MAPK associated protein 1)
- HSP90AA1 (heat shock protein 90 alpha family class A member 1)
- RIGI (RNA sensor RIG-I)
- FLNB (filamin B)
- PUM3 (pumilio RNA binding family member 3)
- WWOX (WW domain containing oxidoreductase)
- GPATCH2L (G-patch domain containing 2 like)
- ITPR2 (inositol 1,4,5-trisphosphate receptor type 2)
- RASAL2 (RAS protein activator like 2)
- TRMT11 (tRNA methyltransferase 11)
- MTHFD2L (methylenetetrahydrofolate dehydrogenase (NADP+ dependent) 2 like)
- SHANK1 (SH3 and multiple ankyrin repeat domains 1)
- GPR75-ASB3 (GPR75-ASB3 readthrough)
- ITPR1 (inositol 1,4,5-trisphosphate receptor type 1)
- ADAMTS6 (ADAM metallopeptidase with thrombospondin type 1 motif 6)
- BICD1 (BICD cargo adaptor 1)
- NEK10 (NIMA related kinase 10)
- PHF14 (PHD finger protein 14)
- DENND1A (DENN domain containing 1A)
- NLK (nemo like kinase)
- CCDC91 (coiled-coil domain containing 91)
- KCNMB4 (potassium calcium-activated channel subfamily M regulatory beta subunit 4)
- PRELID2 (PRELI domain containing 2)
- FLNA (filamin A)
- ADAM32 (ADAM metallopeptidase domain 32)
- EPC2 (enhancer of polycomb 2)
- FARS2 (phenylalanyl-tRNA synthetase 2, mitochondrial)
- WDR27 (WD repeat domain 27)
- PIEZO1 (piezo type mechanosensitive ion channel component 1 (Er blood group))
- CAPRIN2 (caprin family member 2)
- PRKCE (protein kinase C epsilon)
- STAU2 (staufen double-stranded RNA binding protein 2)
- PARD3B (par-3 family cell polarity regulator beta)
- PPP1R10 (protein phosphatase 1 regulatory subunit 10)

Decreased expression (100):
PABPC1, HSPA5, DLC1, HSP90B1, ITGB1, SMURF2, ELL2, MTDH, RPS6, RBPJ, ERO1A, LAMB3, GAPDH, ACTG1, GOLGA4, RPL8, TPM4, MT2A, STC1, NUP58, RAD21, BIRC6, PDIA3, TXNRD1, CANX,
RPL7A, IGF2BP2, TRIO, USP3, TPD52, RB1CC1, GARS1, KDM3A, NF1, MAP4K5, RLF, PPP2R2A, FTL, EEF2, IARS1, RPL35A, UBA6, HSP90AB1, OSBPL8, KMT2E, ZNF292, CALD1, PTK2, PRRC2C, PGK1,
RPLP1, PTMA, TTR, JMJD1C, RTN4, P4HA1, HMGA1, SCAF11, EIF1, RPL12, BHLHE40, CALR, WAC, UBR5, ZFAND3, ENO1, NFAT5, MKLN1, KMT2C, RPS8, KPNB1, KIF5B, ERC2, CNOT2, RPL19,
CALU, SETD5, ZFP36L1, PHIP, ARID2, MAST4, RNF19A, BAZ2A, ARFGEF3, PRKRIP1, TAF1D, HSPD1, SBF2, MATR3, C2CD2, KTN1, GNAS, MAP1LC3B, RPL7, LDHA, YWHAZ, PSMD14, SRPK2, TM9SF3, UBE2K
